acacetin-6044
Homo sapiens, Harmonizome dataset CMAP Signatures of Differentially Expressed Genes for Small Molecules

Set type: small molecule perturbation
Association: gene-small molecule associations by differential expression of gene following small molecule perturbation
Measurement: gene expression by microarray

Increased expression (100):
- ACSBG1 (acyl-CoA synthetase bubblegum family member 1)
- ACTA2 (actin alpha 2, smooth muscle)
- ADH7 (alcohol dehydrogenase 7 (class IV), mu or sigma polypeptide)
- AMT (aminomethyltransferase)
- ANK1 (ankyrin 1)
- APLP1 (amyloid beta precursor like protein 1)
- APOBEC3C (apolipoprotein B mRNA editing enzyme catalytic subunit 3C)
- APOLD1 (apolipoprotein L domain containing 1)
- ARL3 (ARF like GTPase 3)
- ATP2B2 (ATPase plasma membrane Ca2+ transporting 2)
- BIN1 (bridging integrator 1)
- C1QTNF1 (C1q and TNF related 1)
- CABP2 (calcium binding protein 2)
- CACNA1S (calcium voltage-gated channel subunit alpha1 S)
- CCDC181 (coiled-coil domain containing 181)
- CD47 (CD47 molecule)
- CDH11 (cadherin 11)
- CDHR2 (cadherin related family member 2)
- CDKL3 (cyclin dependent kinase like 3)
- CLBA1 (clathrin binding box of aftiphilin containing 1)
- CLCN7 (Cl-/H+ antiporter 7)
- CNN1 (calponin 1)
- COL8A2 (collagen type VIII alpha 2 chain)
- CRHR2 (corticotropin releasing hormone receptor 2)
- CRYBG2 (crystallin beta-gamma domain containing 2)
- CYP24A1 (cytochrome P450 family 24 subfamily A member 1)
- DRD2 (dopamine receptor D2)
- DTNB (dystrobrevin beta)
- ECE1 (endothelin converting enzyme 1)
- EFEMP2 (EGF-like fibulin extracellular matrix protein 2)
- ERG28 (ergosterol biosynthesis 28 homolog)
- FCGR2B (Fc gamma receptor IIb)
- FOXP3 (forkhead box P3)
- GARNL3 (GTPase activating Rap/RanGAP domain like 3)
- GCNT2 (glucosaminyl (N-acetyl) transferase 2 (I blood group))
- GGA1 (golgi associated, gamma adaptin ear containing, ARF binding protein 1)
- GJB3 (gap junction protein beta 3)
- GNPTAB (N-acetylglucosamine-1-phosphate transferase subunits alpha and beta)
- GRM8 (glutamate metabotropic receptor 8)
- GSTT4 (glutathione S-transferase theta 4)
- HP (haptoglobin)
- HS6ST1 (heparan sulfate 6-O-sulfotransferase 1)
- INE1 (inactivation escape 1)
- KCNH6 (potassium voltage-gated channel subfamily H member 6)
- KRT15 (keratin 15)
- LAMA2 (laminin subunit alpha 2)
- LDB3 (LIM domain binding 3)
- LIF (LIF interleukin 6 family cytokine)
- LOC157562
- LPCAT4 (lysophosphatidylcholine acyltransferase 4)
- MBL2 (mannose binding lectin 2)
- MED31 (mediator complex subunit 31)
- MEGF8 (multiple EGF like domains 8)
- MID1 (midline 1)
- MMP19 (matrix metallopeptidase 19)
- MOB3B (MOB kinase activator 3B)
- MT1F (metallothionein 1F)
- MT1H (metallothionein 1H)
- MYL10 (myosin light chain 10)
- MZF1 (myeloid zinc finger 1)
- N4BP2L2 (NEDD4 binding protein 2 like 2)
- NOX1 (NADPH oxidase 1)
- NPY6RP (neuropeptide Y receptor Y6, pseudogene)
- NR2F1 (nuclear receptor subfamily 2 group F member 1)
- NYNRIN (NYN domain and retroviral integrase containing)
- OCLM
- PKN2 (protein kinase N2)
- PLA2G4C (phospholipase A2 group IVC)
- PPFIBP2 (PPFIB scaffold protein 2)
- PPP2R1B (protein phosphatase 2 scaffold subunit Abeta)
- PPP2R3B (protein phosphatase 2 regulatory subunit B''beta)
- PRPH2 (peripherin 2)
- PRUNE2 (prune homolog 2 with BCH domain)
- RASA3 (RAS p21 protein activator 3)
- RUNX1 (RUNX family transcription factor 1)
- SCRN3 (secernin 3)
- SELPLG (selectin P ligand)
- SGCD (sarcoglycan delta)
- SLC30A1 (solute carrier family 30 member 1)
- SNED1 (sushi, nidogen and EGF like domains 1)
- SSX1 (SSX family member 1)
- STK24 (serine/threonine kinase 24)
- TAS2R1 (taste 2 receptor member 1)
- TBC1D2 (TBC1 domain family member 2)
- TCF4 (transcription factor 4)
- TGM2 (transglutaminase 2)
- TJAP1 (tight junction associated protein 1)
- TMT1A (thiol methyltransferase 1A)
- TNFRSF25 (TNF receptor superfamily member 25)
- TNNI3 (troponin I3, cardiac type)
- TNXB (tenascin XB)
- TPMT (thiopurine S-methyltransferase)
- TREX1 (three prime repair exonuclease 1)
- WDR59 (WD repeat domain 59)
- WNT16 (Wnt family member 16)
- YY1 (YY1 transcription factor)
- ZNF384 (zinc finger protein 384)
- ZNF446 (zinc finger protein 446)
- ZNF606 (zinc finger protein 606)
- ZRSR2P1 (ZRSR2 pseudogene 1)

Decreased expression (98):
ACTR8, ADGRE5, AGMAT, AKAP12, ALKBH4, ALPK1, AUTS2, B9D2, BAHCC1, BEX4, BIK, C19orf73, CABYR, CATSPERZ, CBR3, CD83, CSF1R, CTSF, CTSV, CUTC, CXADR, DLEU2, DMTN, DNMT3A, EAF2,
EGLN3, EVA1B, FAM169A, FAM184A, FGL1, FIRRM, FKBP1B, FOXI1, GATA4, GCHFR, H2AC18, HOXA4, HOXC11, ID1, IL4R, INPP1, IRF1, KAT2A, KCTD7, KLHL2, KREMEN2, LARP6, LOC730101, LONRF3, MAB21L4,
MAD1L1, MAFB, MAST3, MSX1, NFE2L3, OAS3, OTUB2, PARP16, PCOTH, PCTP, PDP1, PLA2G10, POMT2, PPP1R9A, PPP4R3B, RAB3IL1, RASSF2, REEP4, RGS2, RNF122, RPH3AL, S100A2, SH2D4A, SLC2A8, SLC46A3,
SLIT2, SMPD2, SPC25, STAU2, TBC1D19, TDRKH, THRAP3, TMEM121, TPST1, TRIM45, TRMU, TSPYL2, TTC17, TTLL1, UBTD1, UPP1, ZFP69B, ZFTA, ZIC1, ZNF10, ZNF34, ZNF532, ZNF551
